# rolitetracycline-3369

Organism: Homo sapiens
Source: Harmonizome dataset CMAP Signatures of Differentially Expressed Genes for Small Molecules
Set type: small molecule perturbation
Association: gene-small molecule associations by differential expression of gene following small molecule perturbation
Measurement: gene expression by microarray

Increased expression (96):
- KREMEN2 (kringle containing transmembrane protein 2)
- TBXA2R (thromboxane A2 receptor)
- APAF1 (apoptotic peptidase activating factor 1)
- PBX2 (PBX homeobox 2)
- TM4SF1 (transmembrane 4 L six family member 1)
- ADAMTS7 (ADAM metallopeptidase with thrombospondin type 1 motif 7)
- BORCS6 (BLOC-1 related complex subunit 6)
- ACTN2 (actinin alpha 2)
- SPTBN1 (spectrin beta, non-erythrocytic 1)
- PIK3CD (phosphatidylinositol-4,5-bisphosphate 3-kinase catalytic subunit delta)
- RPS4Y1 (ribosomal protein S4 Y-linked 1)
- FGA (fibrinogen alpha chain)
- RAC2 (Rac family small GTPase 2)
- MNMIP1 (manchette microtubule inner protein 1)
- ERCC2 (ERCC excision repair 2, TFIIH core complex helicase subunit)
- TTC39A (tetratricopeptide repeat domain 39A)
- SLC17A7 (solute carrier family 17 member 7)
- C1QL1 (complement C1q like 1)
- FSTL1 (follistatin like 1)
- GPER1 (G protein-coupled estrogen receptor 1)
- CEP41 (centrosomal protein 41)
- NDRG2 (NDRG family member 2)
- ARHGEF17 (Rho guanine nucleotide exchange factor 17)
- ZFYVE9 (zinc finger FYVE-type containing 9)
- MYOF (myoferlin)
- MBD2 (methyl-CpG binding domain protein 2)
- NPM3 (nucleophosmin/nucleoplasmin 3)
- GRB10 (growth factor receptor bound protein 10)
- DOCK3 (dedicator of cytokinesis 3)
- SSBP1 (single stranded DNA binding protein 1)
- PLA2G2A (phospholipase A2 group IIA)
- CTAGE1 (cutaneous T cell lymphoma-associated antigen 1)
- DGCR8 (DGCR8 microprocessor complex subunit)
- MDM2 (MDM2 proto-oncogene)
- GUCA1B (guanylate cyclase activator 1B)
- LDLRAD4 (low density lipoprotein receptor class A domain containing 4)
- ODAD2 (outer dynein arm docking complex subunit 2)
- IL1RN (interleukin 1 receptor antagonist)
- MLLT10 (MLLT10 histone lysine methyltransferase DOT1L cofactor)
- NR2E3 (nuclear receptor subfamily 2 group E member 3)
- CD79A (CD79a molecule)
- TJAP1 (tight junction associated protein 1)
- CD6 (CD6 molecule)
- ACACB (acetyl-CoA carboxylase beta)
- HIVEP3 (HIVEP zinc finger 3)
- CEND1 (cell cycle exit and neuronal differentiation 1)
- PTAFR (platelet activating factor receptor)
- DCBLD2 (discoidin, CUB and LCCL domain containing 2)
- YPEL1 (yippee like 1)
- CD47 (CD47 molecule)
- CRTC1 (CREB regulated transcription coactivator 1)
- CYP2C9 (cytochrome P450 family 2 subfamily C member 9)
- SCAND2P (SCAN domain containing 2 pseudogene)
- SULT4A1 (sulfotransferase family 4A member 1)
- TBXT (T-box transcription factor T)
- APOH (apolipoprotein H)
- ADAM8 (ADAM metallopeptidase domain 8)
- MST1 (macrophage stimulating 1)
- SPAG8 (sperm associated antigen 8)
- S100A7 (S100 calcium binding protein A7)
- DIO2 (iodothyronine deiodinase 2)
- AKR1B10 (aldo-keto reductase family 1 member B10)
- SLC35E2A (solute carrier family 35 member E2A (pseudogene))
- LSS (lanosterol synthase)
- NBR2 (neighbor of BRCA1 lncRNA 2)
- MAP2K5 (mitogen-activated protein kinase kinase 5)
- EGF (epidermal growth factor)
- DNASE1L2 (deoxyribonuclease 1 like 2)
- GRIK5 (glutamate ionotropic receptor kainate type subunit 5)
- ADCY2 (adenylate cyclase 2)
- ANKLE2 (ankyrin repeat and LEM domain containing 2)
- DOK4 (docking protein 4)
- MON2 (MON2 regulator of endosome-to-Golgi trafficking)
- RHAG (Rh associated glycoprotein)
- LINC00260 (long independently transcribed non-coding RNA 260)
- USP46 (ubiquitin specific peptidase 46)
- SPINK1 (serine peptidase inhibitor Kazal type 1)
- CACNA2D1 (calcium voltage-gated channel auxiliary subunit alpha2delta 1)
- HIPK2 (homeodomain interacting protein kinase 2)
- DAAM2 (dishevelled associated activator of morphogenesis 2)
- CCDC40 (coiled-coil domain 40 molecular ruler complex subunit)
- PTGDS (prostaglandin D2 synthase)
- ITIH2 (inter-alpha-trypsin inhibitor heavy chain 2)
- FSHB (follicle stimulating hormone subunit beta)
- VPS41 (VPS41 subunit of HOPS complex)
- DYRK1A (dual specificity tyrosine phosphorylation regulated kinase 1A)
- ITPR1 (inositol 1,4,5-trisphosphate receptor type 1)
- DOK1 (docking protein 1)
- SIK2 (salt inducible kinase 2)
- TTLL1 (TTL family tubulin polyglutamylase complex subunit L1)
- C7 (complement C7)
- BICDL1 (BICD family like cargo adaptor 1)
- PPP2R3B (protein phosphatase 2 regulatory subunit B''beta)
- SPRR3 (small proline rich protein 3)
- PEAK1 (pseudopodium enriched atypical kinase 1)
- TMPRSS2 (transmembrane serine protease 2)

Decreased expression (99):
ACTL8 AHR ALOX15 ALPK1 ANP32A-IT1 ARHGDIG ARPIN ASPHD1 CCDC88C CCNK CDKN2D CEMIP CES3 CHKB CRIP1 CRYBG1 CYP17A1 DCAF16 DEAF1 DNAI4 DSC2 DYSF EPB41L5 ERCC4 ERN1
ETAA1 EXOC5 FKBP5 FOXI1 FRS2 GATC GEMIN8 GINS4 GLB1L GNA13 GPR143 GTF2A1 GUSBP3 H4C1 HIRA HP1BP3 HTR1E IL1RAPL2 ITGA3 KCNK5 KCTD7 KIAA0319L LINC03124 LRRC37A3 MBTD1
MED18 MITF MMP15 NDUFAF7 NEAT1 NFKBIL1 NOL10 NT5DC3 OR2B6 OSMR PACS1 PARD6B PCDHA6 PDPR PLEKHA2 POLR1F POM121 PRAMEF11 PRRG4 RALGPS2 SECTM1 SIGLEC15 SLC16A6 SLC17A5 SLC2A8
SLC67A1-AS SLPI SPRYD7 STAG3L4 STARD3 SUV39H2 SUZ12P1 TAF13 TBCCD1 TEP1 TET3 TMEM242 TMEM254 TRIM16 UPP1 VEZT VPS50 WDR76 XPNPEP3 XRCC2 ZNF286A ZNF611 ZNF652 ZNF862
